Set: CRCGN016_MCF10A.WT.HP_24H:M02
Species: Homo sapiens
Database: Harmonizome dataset Carcinogenome Chemical Perturbation Carcinogenicity Signatures
Description: nitrofurantoin 33.1 um perturbation at 24 h in MCF10A.WT.HP (Carcinogenome)
Set type: small molecule perturbation
Association: gene-small molecule perturbation associations by differential expression of gene following small molecule perturbation
Measurement: gene expression by L1000 assay

Increased expression (15):
- SPAG4 (sperm associated antigen 4)
- AGR2 (anterior gradient 2, protein disulphide isomerase family member)
- NR1H2 (nuclear receptor subfamily 1 group H member 2)
- GRB10 (growth factor receptor bound protein 10)
- STIMATE (STIM activating enhancer)
- ACAA1 (acetyl-CoA acyltransferase 1)
- ZNF184 (zinc finger protein 184)
- ICOS (inducible T cell costimulator)
- CTNNAL1 (catenin alpha like 1)
- DHRS2 (dehydrogenase/reductase 2)
- FAM184A (family with sequence similarity 184 member A)
- CHAC1 (ChaC glutathione specific gamma-glutamylcyclotransferase 1)
- PDIA5 (protein disulfide isomerase family A member 5)
- SLC25A14 (solute carrier family 25 member 14)
- SOD1 (superoxide dismutase 1)

Decreased expression (22):
COG2 ZMIZ1 MELK YME1L1 MAPK13 VAT1 RNF167 CD58 LYPLA1 DNM1L TXNDC9 PIK3C2B UBE3C SLC7A5 GNPAT WAC PGBD5 RPS6KA1 LGALS1 CIAPIN1 SMC6 MRPL15
